Set: GSE201882,GSE201883 3 V 0 INTERFERON GAMMA MOUSE
Species: Mus musculus
Database: Enrichr library RummaGEO DrugPerturbations 2025
Study: GSE201882, GSE201883
Set type: genes differentially expressed after treatment with a drug or compound
Resource: https://rummageo.com/

Up-regulated or higher (7):
- Hexim1 (hexamethylene bis-acetamide inducible 1)
- Ttbk2 (tau tubulin kinase 2)
- Cplx2 (complexin 2)
- Glipr2 (GLI pathogenesis-related 2)
- Manba (mannosidase, beta A, lysosomal)
- Svip (small VCP/p97-interacting protein)
- Tmem170 (transmembrane protein 170)

Down-regulated or lower (65):
- 2900026A02Rik (RIKEN cDNA 2900026A02 gene)
- Acsl3 (acyl-CoA synthetase long-chain family member 3)
- Arl4a (ADP-ribosylation factor-like 4A)
- Aspa (aspartoacylase)
- Atp6v0a4 (ATPase, H+ transporting, lysosomal V0 subunit A4)
- Bcl9l (B cell CLL/lymphoma 9-like)
- Cachd1 (cache domain containing 1)
- Camk2n1 (calcium/calmodulin-dependent protein kinase II inhibitor 1)
- Cavin2 (caveolae associated 2)
- Chdh (choline dehydrogenase)
- Crybg1 (crystallin beta-gamma domain containing 1)
- Cyp26b1 (cytochrome P450, family 26, subfamily b, polypeptide 1)
- Dact2 (dishevelled-binding antagonist of beta-catenin 2)
- Ddit4l (DNA-damage-inducible transcript 4-like)
- Dlc1 (deleted in liver cancer 1)
- Dusp4 (dual specificity phosphatase 4)
- Efnb1 (ephrin B1)
- Ehf (ets homologous factor)
- Hlf (HLF transcription factor, PAR bZIP family)
- Epha4 (Eph receptor A4)
- Fgf1 (fibroblast growth factor 1)
- Foxp1 (forkhead box P1)
- Frmd4a (FERM domain containing 4A)
- Id4 (inhibitor of DNA binding 4)
- Iffo2 (intermediate filament family orphan 2)
- Igfbp5 (insulin-like growth factor binding protein 5)
- Il17rb (interleukin 17 receptor B)
- Il1r1 (interleukin 1 receptor, type I)
- Inhbb (inhibin beta-B)
- Kitl (kit ligand)
- Klf3 (Kruppel-like transcription factor 3 (basic))
- Ldlrap1 (low density lipoprotein receptor adaptor protein 1)
- Lgr6 (leucine-rich repeat-containing G protein-coupled receptor 6)
- Lifr (LIF receptor alpha)
- Lrrc75b (leucine rich repeat containing 75B)
- LTO1 (ABCE maturation factor)
- Mafb (MAF bZIP transcription factor B)
- Nrep (neuronal regeneration related protein)
- Nrp2 (neuropilin 2)
- Oxsr1 (oxidative-stress responsive 1)
- Pakap (paralemmin A kinase anchor protein)
- Palld (palladin, cytoskeletal associated protein)
- Pappa (pregnancy-associated plasma protein A)
- Pdzrn3 (PDZ domain containing RING finger 3)
- Phlda1 (pleckstrin homology like domain, family A, member 1)
- Plec (plectin)
- Plekha7 (pleckstrin homology domain containing A7)
- Rabep1 (rabaptin, RAB GTPase binding effector protein 1)
- Rassf10 (Ras association (RalGDS/AF-6) domain family (N-terminal) member 10)
- Runx1 (runt related transcription factor 1)
- Sertad4 (SERTA domain containing 4)
- Shisa8 (shisa family member 8)
- Slc5a3 (solute carrier family 5 (inositol transporters), member 3)
- Sox4 (SRY (sex determining region Y)-box 4)
- Syn3 (synapsin III)
- Tanc2 (tetratricopeptide repeat, ankyrin repeat and coiled-coil containing 2)
- Tgfb2 (transforming growth factor, beta 2)
- Tle3 (transducin-like enhancer of split 3)
- Tmem266 (transmembrane protein 266)
- Trib2 (tribbles pseudokinase 2)
- Trps1 (transcriptional repressor GATA binding 1)
- Trpv6 (transient receptor potential cation channel, subfamily V, member 6)
- Vdr (vitamin D (1,25-dihydroxyvitamin D3) receptor)
- Wnt7b (WNT family member 7B)
- Zfhx3 (zinc finger homeobox 3)
